Set: HMGB1 KO mouse GSE18463 sample 2391
Species: Mus musculus
Database: Enrichr library Gene Perturbations from GEO
Study: GSE18463
Set type: genes differentially expressed after knockdown, knockout, mutation or overexpression of the named gene
Resource: http://www.ncbi.nlm.nih.gov/geo/

Up-regulated or higher (332):
Rpl34, Gadd45g, Pon2, Nme1, Ubap2, Sfxn1, Maf1, Cox8a, B3GNT1, Syvn1, Dtnbp1, Armcx2, Rpl24, Lypla2, Eif3d, Uqcr11, Esyt1, Adam9, Rpn2, Zyx, Txndc15, Ccl7, Serf2, Atp1a1, Tubb6,
Gak, Ebpl, Cmc1, Tnfrsf12a, Csrp2, Csf1, Rgs10, Cox6b1, Ost4, Cdipt, Tspan3, H1f2, Mmp12, Rpl23a, Ttc13, Erp29, Parm1, Cd59a, Jmjd6, Lyz2, Dnttip1, Rpl10, Alad, Hypk, Jpt1,
Pelo, Tmem132a, Rpl38, Kctd10, Mapre1, Ppic, Mrpl20, Mdm2, Iqgap1, Rpa1, Mfge8, Rpl27, Loxl2, Med28, Timp2, Etfb, Snx11, Iscu, St6gal1, Prelid3b, Bhlhe40, Zfp46, Mast2, Rps26, Grina,
Chchd1, Acaa1a, Endod1, Scarf2, Ypel3, Slc66a2, Hoxc6, Tmem50a, Samd9l, Rab3gap1, Bace1, Pigx, Polr2g, Ctsb, Mrpl17, Mrps34, Camta2, Inppl1, Uck2, Rab2a, Dcakd, Tmed9, Slc2a1, S100a6, Htra1,
Fbxo6, Rpl37, Tmem147, Pdlim1, Niban2, Chac1, Rab32, Rab14, Arhgef18, Aurkaip1, Eif3g, Cox5b, Coro1c, Wwc2, H2bc7, Taldo1, Tceal8, Cox6a1, Hyal2, Dym, Cdc42se1, Cox17, Eif2ak2, Cstb, Ankrd1,
Lrp10, Parl, Nme2, Bag1, Pdlim7, Rps14, Mbnl2, Mmp14, Hspa8, Ifi27, Dusp1, Psma3, Skap2, Bex3, H2bc11, Rusc2, Castor1, Cdk2ap1, Hbegf, Hnrnpab, Lemd2, Pgls, Psmc4, H2ac20, Mien1,
Rnf11, Scamp2, Lyz1, Snx30, Ndufa10, Spsb1, Usp47, Mtch1, Mrpl52, Fads1, Rabgef1, Pcgf5, P2ry6, Ndufa13, Eef1g, Guk1, Mfsd1, Mrps24, 2310022B05Rik, Ptk2, Krtcap2, Ndufb8, Sem1, Glg1, Tmbim4,
Pex39, Vegfa, Plod3, Actg2, Rnaset2b, Prnp, Triobp, Rab11b, Csnk2a2, Npc2, Thap12, Atp1b3, Axl, Tut7, Msrb1, Dnajb1, Gas6, Fah, Alas1, Rtraf, Psma5, Ccdc107, Odc1, Creb3, Prrc2b,
Mrpl53, Vps28, Col4a1, Ss18l2, Fth1, Pgp, Ndn, Tmem184b, Fam53a, HIST1H2AP, Anxa3, Itga11, Rhoj, Tceal9, Rab15, Atp6v1e1, Rap1b, Rps12, Glo1, Zdhhc4, Zfand2a, Phc2, Nisch, Tnfaip1, Lmo4,
Timm17a, Actr1a, Zfand3, Tulp4, Atp6v0b, Sod2, Emc4, Llgl2, Zfpm1, Spop, Bri3, Cox4i1, Ier3, Lsm4, Hmgxb3, Surf4, Nap1l4, Sppl3, Atp5mf, Ehd4, Klhdc2, Elob, Myo9b, Sap30l, Pip4k2a,
Fkbp1a, Laptm5, Rps24, Nuak1, Mmd, Snrpd2, Rpl41, Selenoh, Fxyd6, Wbp1l, Got2, Srpx2, Whrn, Szrd1, Rps10, Tmsb10, Dcaf7, Scamp1, Ch25h, Acot13, S100a11, Eif4ebp1, Rps20, Mvb12a, Extl3,
Tax1bp3, Hk2, Atp6v1f, Atp6ap1, Ntan1, Rplp1, Psmd4, Cd164, Degs1, Cdkn2b, Dpp3, Dpagt1, Ube2o, Rab31, Dynlt3, Gpx1, Marcks, Ndel1, Anxa2, Ndufv1, Atp5if1, Ndufs6, Sde2, H4c8, Ext2,
Mif, Ppme1, Smim14, H2bc4, Zcrb1, Dennd2b, Higd2a, Uqcr10, Arl8a, Ubb-ps, Adprh, Tmem11, Col4a2, Agrn, Ccn4, Ppm1b, Acta2, Wdr1, Vma12, Aplp2, Rpl35, Tmbim6, Cope, Glb1, Gfus,
Vps53, Snx17, Atox1, Lxn, H2bc9, Edf1, Prr13

Down-regulated or lower (268):
Aacs, Acly, Acta1, Actb, Actr3, Adk, Aebp1, Ahcyl1, Amfr, Anxa5, App, Aqp1, Arl1, Arpc5, Atp5f1b, Atp5mc3, Atp6v1d, B230219D22Rik, Bag3, Brix1, Btf3, Btg1, Bzw1, Calu, Capn2,
Caprin1, Cask, Cavin2, Cbfb, Ccdc80, Ccn2, Ccn5, Ccnd1, Ccnd2, Ccng1, Cct3, Cct4, Cct6a, Cct8, Cd81, Cd9, Cdc16, Cdc42ep3, Cdkn1a, Cdv3, Cebpb, Ckb, Col1a1, Col1a2, Col3a1,
Col5a1, Col6a1, Colgalt1, Copb2, Crabp1, Crip2, Crk, Csrp1, Ctnnb1, Cul3, Cxcl1, Cxcl14, Cyb5b, Cyba, Cyp51, Cyth3, Ddah1, Dkk3, Eef1b2, Efemp2, Egr1, Eif2s3x, Eif2s3y, Eif3c, Eif4a2,
Elovl5, Emb, Emp1, Eno1, Ephx1, Errfi1, F2r, Fam162a, Fbln2, Fdps, Fgf7, Fkbp10, Fkbp11, Flrt3, Fstl1, Fubp3, Gabarap, Gapdh, Gask1b, Gja1, Gjb2, Glrx, Glrx5, Gm10052, Gm6548,
Gpc1, Gsto1, Gtpbp4, H19, H3f3b, Hey1, Hmga1, Hmgcs1, Hmgn1, Hmgn2, Hnrnpc, Hnrnpl, Hnrnpm, Hsd17b12, Hsp90ab1, Hsp90b1, Hspa9, Hspb6, Hspd1, Idh1, Ifitm3, Igf2, Igf2bp2, Igfbp4, Igfbp5,
Igfbp7, Il1rl1, Ilk, Immt, Impdh2, Inhbb, Ldha, Lgals3, Loxl1, Lrrc15, Lsm5, Luc7l3, Lurap1l, Ly6a, Maged2, Man2a1, Medag, Mgp, Morf4l2, Mrgprf, Msmo1, Myadm, Nap1l1, Nars1, Nckap1,
Nfil3, Npm1, Nptn, Nrp1, Nupr1, Oat, Osbpl9, Osmr, Ostc, P4hb, Pa2g4, Pabpc1, Pcbp1, Pcbp2, Pcolce, Pdha1, Pdia3, Pdia6, Pgrmc1, Pip4p2, Pkm, Plau, Ppa1, Ppid, Ppp1ca,
Prc1, Prdx4, Prkar1a, Prmt1, Cap1, Psat1, Psmd8, Ptges3, Ptma, Ptn, Puf60, Rars1, Rasa1, Rbm3, Reep3, Rnf10, Rpl3, Rpl35a, Rpl37a, Rpl5, Rps16, Rps2, Rps27l, Rps3, Rps4x,
Rps6, Rps7, Rtcb, Ryk, Sav1, Scd1, Sec13, Selenof, Serinc1, Serp1, Serpinb6a, Sgk1, Spp1, Siva1, Slc25a5, Slc35b4, Slc7a5, Slit2, Smim15, Snrpd3, Sqle, Sqstm1, Srsf1, Srsf2, Srsf6,
Ssr3, Stip1, Strap, Strn3, Stt3b, Sulf1, Sumo2, Sypl1, Tbca, Tcp1, Tecr, Tfg, Tgfbr2, Thbd, Thbs1, Thy1, Timp1, Timp3, Tmem176b, Tpbg, Tpm1, Tra2a, Tram1, Trim28, Tuba1a,
Tuba1b, Tubb4b, Tubb5, Tufm, Twist2, Ubl5, Ugcg, Uqcrc2, Vasn, Vcl, Vdac3, Vim, Wbp11, Wsb1, Ywhab, Ywhah, Zfas1, Zmat3
